6hr monocrotaline
Rattus norvegicus, Enrichr library TG GATES 2020

Set type: genes differentially expressed in rat or human cells and tissues after a compound
Resource: https://toxico.nibiohn.go.jp/english/

Genes (1652):
Nop14, Fpgt, Pan3, Macir, LOC102549483, Map3k3, Rora, Magee1, Cep44, Thbs4, Hpcal4, Rbl2, Xpot, Baz1b, Cep57, Hspa14, Ptpn14, Rab6a, Tsc2, Sstr2, Pacsin2, Rnls, Tra2a, Fam151b, Ccer2,
Ppp1r2, F5, Rbm48, Fshb, Slc14a2, Rapsn, Vasp, Rbfox1, Amh, Tmem212, Bloc1s2, Upf3b, Chst12, Evpl, Rrp12, Rab21, Pde1b, Hfe, LOC102552880, Samd4b, Acacb, Akap8l, Pisd, MOBQ4, Plk2,
Ajuba, PLAC9A, Fancb, Cdk2ap1, Gas1, Eif2b3, Zrsr2, Arhgap18, Agpat3, Sec22b, Nop2, Txlna, Mrpl47, Cd2, Mov10, Zfp592, Pde12, HAND2OS1, Avl9, Ptbp3, Ndufaf4, Npw, Rrp1b, Smim15, Rbpj,
Luc7l1, Smarcd2, Slc25a32, Ggnbp2, Aldoa, Robo3, Sftpb, Snrpb2, Nlgn2, Fmo2, Arhgap27, Sag, Pnn, Fbrs, Gpr176, Nmur1, Ophn1, Focad, Ppp2r5e, Xpnpep3, Spop, Tekt1, Pln, Fkbp5, Apobec3,
Slc45a1, Asic2, Mrps18b, Cpd, Slc38a7, Jchain, Tasor, Zbtb2, Acyp1, Sorl1, Lrrc24, B4galt2, Hmgcr, Por, Pgam2, Chek1, Rnf138, Ccdc30, Immt, Cdk14, Sbds, Spmip6, Gnai3, Fam32a, Klhl42,
Mrpl49, Rnf111, LOC100912310, C1qtnf12, Smim8, Ubqln2, Fto, Prelid3b, Tbr1, Ptprm, Shank2, Lpxn, Sidt1, Apex1, Rtl6, Fut2, Pdyn, Smc2, Nrg1, Fahd1, Gstm4, Acaca, Mccc1, Zfp143, Med7,
Prpf4, Arc, Gtf2e2, Pcna, St14, Klf10, Mark1, Usp13, Rsrc1, Kash5, Klf11, Dnajc24, Cpsf6, Foxo3, Dcc, Cbx5, Ahcyl2, Tmem87a, Ssh3, Hnrnpu, Trpm8, Crebzf, Rhoxf4g, Ppcs, Pcf11,
Myocd, Pabir1, Klf3, Mylk, LOC100910524, Wdr43, U2surp, Ankrd53, Siral2, Mbnl1, Nsmce3, Pik3c2g, Garin5a, Pfkm, Eef1akmt2, Rimoc1, Tmtc3, Exoc5, Vps33a, Clic4, Ptpn23, Dock9, Adra1d, Rgs8, Strn4,
Cntn4, Mtmr10, Otud6b, Disp3, Pxdn, Rapgef5, Lsm12, Krt6c, Gtf3c3, Esf1, Rtf1, Dcph1, Med6, Tiprl, Kiaa1671, Zhx1, Smpd2, Cbfa2t2, Ccn2, Kif1a, Crppa, Maml1, Arl10, Sgk3, Prmt7,
Josd1, Rpp14, Cactin-ps2, Nmd3, Osbpl6, Klhl7, Thumpd3, Krit1, Cfap184, Mtap, Smagp, Hapln2, Dyrk2, Nr2c2, Ctf1, Mmd2, Ube2e1, Wdr89, Smchd1, Cep104, Ube2f, Tln2, Otud1, Coil, Zzz3,
Polb, Ptbp2, Cav2, Tnfrsf4, Ccl4, Cdc34, Vwa8, Fam181b, Adamts1, Fgd6, Vxn, Stau2, Mysm1, Sox2, Col4a4, Eed, Avp, Cldn22, Lcmt2, Inpp5f, Ralgapa1, Epb41, Tut4, Ush1c, Igd,
Slc25a48, Kmo, Slc25a46, LOC102556470, Ctsl, Trem2, Ubxn2a, Kdm3a, Dnajc30, Coq10b, LOC102553942, Pdgfrb, Prkcz, Nol4, LOC102549355, Armcx3, Cipc, Slc10a3, Thoc2, Sanbr, Fgf17, Stard7, Htatip2, Sardh, GM50478,
Jsrp1, Rab35, Nploc4, Zbtb6, Ankrd49, Zfx, Kcnt1, Fbxo30, Plekhh3, Entpd5, Vps13b, Spp1, Veph1, Caap1, Dcp2, Gata3, Kdm1b, Cdh11, Bok, L3mbtl3, Rars1, Ppy, Rnf34, Nap1l3, Ier2,
Tbl1xr1, Stac3, Dph5, Plekhf2, Fam3d, Chac2, Tmem108, Pkp4, Ufd1, Ap1s2, Eef2k, Nr2c2ap, Zfhx3, Katnbl1, Ehhadh, Foxj2, Usp1, Dhx36, Zbtb20, Ddah1, Nop58, Tmbim7, Mybl1, Cdv3, Mllt6,
Npat, Tspyl4, Prnd, Tsc22d2, Atl3, Ppwd1, Txlng, Drc3, Ranbp2, Ier5, G3bp1, Lrrc15, Scn10a, Mphosph8, Cdc42ep4, Csnk1d, Gadd45a, Extl1, Sh3bp5, Slco4a1, Coq8a, Ttll13, Rimbp2, Dynll2, Mphosph6,
Syn3, Zfp688, Rab11fip5, Fbxl7, Utp6, Pcdh20, Fem1c, Helt, Orai3, Tomm5, Bcl2l12, Boc, Slc9a2, Tmem41a, Adam22, ST7-OT3, Cyyr1, Nfe2l2, Ccnyl1, Aftph, Senp6, Tmem120a, Slc40a1, Ncbp3, Mical1,
Tmem82, Rab2b, Dnali1, Rin2, Cadps2, Csrnp2, Rad17, Dpp8, Il3, E2f5, C1h19orf81, Arl6, AMD2, Nifk, Apbb3, Txnrd3, Pax8, Rtn4rl1, Ireb2, ZFHX2OS, Clcn3, Timm9, Ninj2, Baalc, Ube2k,
Ctrl, Ctdspl2, Abhd12, Tomm20, Fbn1, Rpusd4, Pak1ip1, Sox4, Psmd5, Esrrg, Aimp1, Lnx1, Clasp1, Pdcl, Ptprd, Slc6a2, Prm1, Emc6, Polk, Vrk1, Mrps18c, LOC102546547, Cacnb1, Srcin1, Kat6b,
LOC102548022, Slc31a2, Smarca2, Fkbp7, Mms22l, Tmem17, Nup153, Wdfy1, Clec16a, Ssc4d, Brd2, Chn2, Atat1, Mical2, Polg2, Isg20, Zmym5, Pdhx, Taf2, Sema6c, Ipp, Hoga1, Cacnb2, Cdadc1, Mbip,
Smim26, Cmss1, Asb14, Ext1, Tdp2, Stbd1, Arl15, Mmachc, Cachd1, WDR20RT, Ubac1, Reep2, Ccsap, Defb19, Rnf213, Rundc3a, Galnt18, Coro2a, Smurf2, Cacna1a, Scn5a, Mindy2, Col4a6, Lig4, Tbx2,
Lao1, Meaf6, Umps, Abcb11, LOC100911033, Akirin1, Gpm6a, Gclc, Dram1, Prmt3, Nsun7, Col1a1, Prrt3, Atxn3, Tgs1, Cdk12, Tubb4b, Nxt1, Vps26b, Trappc10, Cbarp, Mapt, Pfkfb3, Fhl1, Tgm2,
Cobl, Dcaf6, Zfp367, Ecel1, Nfia, Ywhah, Adam10, C2cd5, Atf7ip, Pde9a, Tnfaip3, Tspan2, Wdr75, Rassf6, Tubb2a, Slc25a15, Sort1, Eppk1, Zfp958l1, Dtnb, Lurap1l, Pcmtd2, Paxbp1, Dpyd, Adgrf5,
Mcu, Chordc1, Kif5a, Psd3, Acvr2a, Lsm1, Ccdc25, Odc1, Eif3a, Scaper, Slc4a7, Cyp2g1, Nfu1, Cacybp, Duoxa1, Ptprk, Nfib, Dcaf13, Smarca5, Hsf2, Mga, Nop56, Pde8b, Zfp655, Bcan,
Myoz1, LILRB4A, Foxo1, Proser2, Runx1t1, Smg5, Topors, Vdr, Btbd9, Slc5a3, Deptor, Foxa2, Slc25a18, Dlc1, TCPM1, Cep68, Ddx52, Akr1c3, MFSD14A, Wasl, Trmt6, Slc9d1, Cop1, Ptger2, Foxr1,
Tmem33, Krt18, Mapre1, Arglu1, Ppil4, Maco1, Cyrib, Wdr44, Nap1l1, Fyn, Gar1, Ptprr, Morc3, Fgf9, Fbxo22, Lama5, Nup54, Scn3a, Ppil3, GM9833, Rpp40, Rpl7, Abtb3, Anks1a, Snd1,
Ppp2ca, Lama1, Hoxb7, Prlr, Prex1, Camk2n2, Prkdc, Sowaha, Gtf2h1, Camk4, Sobp, Zmiz2, Cacng2, Spin2b, Atpsckmt, Klrg1, Bglap, Fgf3, Ghitm, Lrrc1, Oaf, Lysmd4, Reln, Mex3b, Plcb1,
Ptger4, Syce3, Tax1bp3, Fancl, Abca8a, Prss22, Kalrn, Igsf3, Saxo4, Arsk, EIF3J1, Tex101, G3bp2, Trpc4, Slc6a4, Sost, Rev3l, Dlx1, Gpbp1, Grin3a, Ctps1, Taf1, Ssb, Ddhd2, Opa3,
Psmd7, Cdkn2aip, Fzd2, Slc38a3, Ca2, Tprn, Serpina12, Gipr, Pdp1, Zfp770, Chl1, Prkab2, Nek6, Psmb5, Mir351, Slc18a3, Asphd1, Gsg1, Zfp612, Zfp574, Acss3, Mtfr1, Large1, Cst8, Cryaa,
Msh3, Slc30a10, Rraga, Iars2, Pigy, Ppp1r3d, Srsf2, Lrrc47, Clps, Mycl, Ankrd13c, Crtac1, Zfp324, Col11a1, Gucy1b1, Txndc9, Itpk1, Cnksr3, Tekt4, Pias3, Ing2, Them5, Rbm8a, Myh7, Slc9a9,
Yars2, Ddr2, Odr4, Nxph3, Rtn3, Dock8, Prrt1, Ccdc177, Ankrd52, Zbtb4, Btg2, Armh3, Mss51, Wdr12, Pgam5, Sema3g, Zfp483, Slc25a21, Larp4b, Btbd3, Rab5b, Pno1, Myh10, Vamp1, Klk1,
Cnga3, Kiz, Plpp6, Plek, Ccdc125, Ccdc59, Pggt1b, Sh3bp4, Fam174a, Mxra7, Azin1, Ncoa5, Slc16a10, Rb1cc1, Eif2s1, Notch4, Ermn, Pdcl1-ps1, Acbd3, Arsb, Api5, Tchp, LOC102550543, Ipo7, Afg2b,
Slc35f6, Mtf2, Kbtbd6, Dnajb13, Riok3, H2AW, Ifnar1, LOC100911627, Stx1a, Csn2, Arih1, Ppp1r14a, Rbms3, Madcam1, Espn, Spata19, Pdrg1, Arpp19, Tfcp2, Nlgn3, Col5a3, Hrk, Agap2, Acsm5, Cln8,
Klk8, Gpn1, LOC286987, Utrn, Rnf11l2, Gucy1b2, Hmgb4, Atad3a, Inip, Socs5, Kcna6, Snap23, Trmt10c, Fastkd3, Eif3h, Tfe3, FAM177A, Arf2, Gmpr, Ubp1, Spast, Zng1a, Hes3, Myo1d, Prkra, Rax,
Dnajc21, Ttc3, Rcan1, Parp16, Ifnar2, Spry4, Utp4, Peli2, Klf6, Tars3, Nufip2, Agfg1, Cd79b, RBM12B1, Tenm4, Dip2c, Nipal2, Yeats4, Slc67a2, Nup107, Dnajc14, Psmd12, Ppfibp1, Adpgk, Nr3c1,
Tcf7l1, Ntsr1, Spata33, Ikzf5, Nfasc, Ppp3ca, Atp6v1g3, Mthfd2l, Klhl2, Enc1, Zfp347, Zbtb8a, Vti1a, Chrna2, Kcnma1, Cgrrf1, Tcf21, Nfil3, Filip1, Reps2, Atp7b, Ogfod2, Pi4k2b, Irf2, Rab3c,
Otud7a, Tor3a, Csrp2, Luc7l3, Cdk5r2, Lrba, Vwf, Zc3h15, Ddx1, Lurap1, Lpin1, Sowahc, Zfp593, Col5a1, Slc4a4, Galnt7, Adamts7, Spryd4, Ppard, Atp4b, Il9r, Camk2d, Cbfa2t3, Bloc1s4, Mdm4,
Zfp787, Adam19, Slc25a13, Pax2, Fam184a, Rabgef1, Cd52, Phlda3, Tnip2, St6galnac4, Ttpal, Cpsf2, Aatf, Pcolce2, Rhbdf1, Clec4a3, Fa2h, Cadm3, Aqp6, Syne2, Qrich1, Kcnk9, Rrad, Brix1, Utp15,
Mir3593, Thrb, Rbl1, Ncdn, Myl7, Nnt, Ttk, Cyfip2, Nasp, Foxe3, Ythdf2, Emp2, Gphn, Pikfyve, Krcc1, Cux1, Crlf1, Prb1, Vsig10l, Rcvrn, Gps1, Snap29, Srxn1, Srbd1, Polr2a,
Prlh, Casz1, Slc39a5, Satb1, Cmip, Cand2, Nol9, Col18a1, Odf1, Liat1, Akap11, Asxl3, Rhoxl, Sipa1l1, Plscr1, Tuba4a, Fam98a, Heatr1, Creb3l4, Hpcal1, Scaf11, Sipa1l2, Cbx1, Asb3, Znhit6,
Plin2, Igf2bp2, Cpne8, Crem, Kcnc2, Osbpl1a, Grm1, Armc1, Rasal2, Med13, Osbpl11, Setd4, Fxyd5, Gtpbp4, Prr12, Zbtb38, Cdc73, Cfl2, Atp6v1g2, Kcnb2, Fars2, Nedd4l, Dnmt3a, Mcur1, Ywhag,
Tsc22d4, Ncam1, Spata6, Itpr2, Dpysl3, Dhx9, Arhgap26, Vps37a, Id4, Slc18a2, Tmem97, LOC102549716, Eif1a, Ppp2r3b, Cops3, Id1, LOC102555400, Ano10, Zfp668, Prl3b1, Gnb1, Tsr1, Tollip, Vav2, Il1r1,
Mdm2, Zfp68, Iqgap2, Slc61a1, Itpr1, Rgs17, Dmrt2, Macrod2, Sycn, Tefm, Tmem263, Insig2, Pclaf, Agap1, Abcd2, Necap1, Camk2a, Csnk2a1, Gng13, Sgf29, Cxcl10, Hdac11, Hace1, Sox15, Ccdc90b,
Kdm2a, Dennd1a, Cklf, Cpped1, CAT4, Nexn, Pafah1b2, Anks1b, Plaa, Bpifb1, Kif5c, Sstr1, Rab5a, Itfg2, Grm6, Ube2d3, Tlk2, Nrg2, P4ha3, Tmem132e, Rnf20, Adprm, Fundc1, Tent5a, Pde4d,
Gnrh1, Vcpip1, Xtbd1, Paqr8, Dimt1, Zbtb34, C1h19orf47, Orc4, Prkx, Wdr3, Slit2, Manea, Fam178b, Rnf4, LOC100909684, Ptprn, Amn1, Rfxank, Lamp1, Nif3l1, Copg2, Hes6, U2af1, Pomk, Tbx1,
Nr5a1, Scara3, Acmsd, Rpe, Plekho1, Srsf6, Raf1, Micu3, Chrdl2, Ppfibp2, Eri2, Ccng1, Me1, Ap5z1, Kiaa1549, Rab40b, Kif12, Acy3, Drgx, Senp7, Akr7a3, Lrrc57, Ncoa4, Tgfa, Kctd17,
Ldoc1, Rps27l, Kctd18, Prkci, Pde10a, Aff4, Calcb, Rsrc2, Pard3, Itga7, Bpifb4, Tspyl1, LOC102552343, Trim32, Ctnnal1, Zfp654, Tcap, Txnrd1, LOC102547892, Jag2, Arl8b, Slitrk1, Dck, Prss40, Mycbp,
Pla2g2c, Nudcd1, Poteml2, Steap3, Poc1a, Kctd9, Mrps14, Pcgf5, Blk, Rap2c, Wapl, Akip1, Dbn1, Ggt1, Tmem260, LOC102555825, Cavin2, Fcho1, Tbpl1, Coq7, Rcc2, Ppp4r2, Stk17b, Ano9, Oga,
Erln, Ubqln4, Srek1, Ppp1r27, Map7d2, Nkx6-2, Timm8a1, Zfp568, Asl, Gprasp3, LOC100912577, Marcks, Prr14l, Limk2, Otx1, C5h1orf174, Sphk2, Lin7a, Purb, Lhpp, Stx8, Mcm10, Gpatch4, Snx8, Nkx2-3,
Rnmt, Slc2a13, Gdap2, Zfp148, Tbk1, Rangrf, Stab2, Tbl3, Cdc27, Rrp8, Pcp4l1, Plcg1, Arb2a, Aqp11, C1galt1, Dhx30, Tssk2, Mapk8ip2, Abhd8, Syngap1, Lztfl1, Cdc50b, Zbtb35, Cyp2j10, Tcaf1,
Tex10, Polr3d, Apod, Rere, Clec14a, Nme7, Zbtb11, Epha4, Alcam, Dtwd2, Crybb3, Trmt10b, Cnot11, Cdkn2c, Ckap4, Mpp3, Ampd1, Ptprs, Sh3gl3, Tbx3, Cnga4, Sncb, Dock6, Impdh2, Frk,
Hccs, Pusl1, Rfx5, LOC687035, Mre11, Erbb2, 2610008E11Rikl, Bace2, P3h3, Erbb4, LOC102553131, Wnk1, Zc3h13, Dcm5, Ube2v2, Zfr, Ppm1h, Matk, Ly96, Scfd2, Pkmyt1, Amn, Lrrfip1, Slc35e3, Cep15,
Mgat2, Mtmr4, Cdkn1b, Tsn, RT1-Db1, Cdh13, Rab31, Bfar, Appbp2, Ubl4a, Csnk1a1, Gstm3, Pex13, Caprin1, Grhl3, Rbm24, Hivep1, Thoc1, Smim38, Tcerg1, Ugdh, Adra1b, Zfp62, Pnisr, Klhdc7a,
Gpr155, Dpf3, Mtdh, Snph, Lama2, Slc30a1, Kpna4, Smim29, Igfbp5, Zfp639, Zmym1, Gemin4, Ldlrad3, Nsmce2, Adnp2, Alg12, Syngr1, Mroh3, Hspb8, Map6, Polr1b, Ms4a6a, Exd2, Mybpc2, Rab27b,
Rbfox3, Cox8b, Atp6v1h, Bcas3, Klf15, Sugt1, Osbpl5, Grin1, Tnpo1, Six3, Glcci1, Usp46, Crtc1, Ftsj3, Fkbp14, Nup58, Cntfr, Appl1, Sergef, Ackr5, Loxl1, Oxnad1, Ptrh2, Utp3, Fmr1,
Syncrip, Aopep, Spink1, Asb12, Pnma1, Adgrb1, Prpf38a, Trim36, Slc43a1, Nrep, Rlbp1, Gask1b, Prr5, Cbfb, Sfpq, Kif3a, Ube3a, Cyp7a1, Syne1, Higd1a, Scn1b, Lysmd2, Gpcpd1, Emc1, Pcp4,
Trpm7, Tfrc, Hspb9, Paxip1, Btaf1, Gcm2, Casp8ap2, Nop16, Tbc1d10b, Tcea3, Clock, Poc1b, Lpp, Glyctk, Usp14, Atg7, Ahi1, Polr1f, Lyrm1, Lrrc51, Edc3, Eif5b, Slc5a1, Timcc, Kti12,
Ca4, Lgalsl, Rock2, Gskip, H3c1, Cant1, Fastkd5, Bdkrb2, Ubn1, Mtf1, Tmem185b, Pex11a, Olfml1, Rrs1, Fig4, Tlk1, Acp5, Cdkn2d, Prkaa1, Cutc, Nr0b2, Mettl16, Cfap20, Unkl, Elf1,
Mycbp2, Ddx21, Pitpnm2, Zpr1, Cuedc1, Kin, Rock1, Fxr1, Zfp423, LOC102550503, Prdm10, Etfbkmt, Nip7, Mtss1, Nolc1, Tada1, Ube2d1, Ift43, Klhl22, Gin1, Emc9, Cbll1, Rbm27, Batf2, Psip1,
Nol6, Omp, Aldh1l1, C1h10orf88, Ppm1l, Gmfb, Acad10, Rpia, Bud23, Slf2, Tmem52, Aen, Osr2, Kng2, Comtd1, Zfp317, Tesc, Heatr3, Sh3gl2, Cys1, Snrnp48, Mettl14, Atxn7, Edem1, Ube3d,
Ier3, Steep1, Gabra3, Mthfr, Ppp4r3a, Tpcn1, Mphosph10, Rcn2, Lrp1, Slain2, Tmie, Pygm, RT1-CE5, CGCT, Usp38, Trpc5, Stard5, Dym, Imp3, Lepr, Smc5, Zfp648, Lpcat1, Snhg11, Obi1,
Ss18l1, Ube2c, Crebl2, Kcnk4, Fitm2, Rorb, Eif4e2, Rbm18, Tmem41b, Kcnj2, Abca1, Csnk2a2, Cldnd1, Srsf10, Ca11, Zftraf1, Rps6ka3, Arrb1, Il23a, Tent2, Dnajc7, Olr59, Gabbr1, Mgmt, Gbx2,
Hsph1, Gls, Ercc8, Bicd2, C1h6orf120, LOC362795, Bptf, Noc4l, Nmnat2, Coro1a, Irak1bp1, Fam135a, Tom1l1, Naa20, P2ry6, Samd8, Zdhhc14, Cnst, Spsb1, Mix23, Ap3m1, Ptprc, Cmpk2, Tufm, Xiap,
Chrnb2, Phf7, Cdc23, Arhgap12, LOC102555078, Rmc1, Atg10, Fgf8, Lgals2, Nfix, Msi2, Usp10, Map4k4, Sirt4, Vcan, Lsp1, Clns1a, Dspp, Phf6, Pgap6, Dot1l, Naa15, Qrich2, Mios, Dctn5,
Medag, Zzef1, Eloc, Asmt, Flt3, Ltv1, Add3, Apobec2, Smc4, P3h2, Slbp, Lats1, Mtrf1, Zfp518a, Rapgef4, Eef1e1, Pnrc2, Dag1, Asb5, Nectin2, Slc4a3, Klhl11, C1h10orf62, Lrrc8c, Psmc6,
LOC100912041, Fgf10, Pmf1, Mrps2, Zfp664, Tbc1d9b, Cacng3, Ints6, Sack1h, Nacad, Ankrd1, Rffl, Gtf2f1, Pkdcc, Plet1, Lin54, Apbb2, Map4k1, Ankrd46, Pank2, Adamts6, Myo18a, GM13377, LOC102546992, Acan,
Snrpd1, Dcun1d5, Cbln1, Wdfy3, Heyl, Ints13, Coa5, LOC102554796, Dapl1, Ttc6, Wbp2, Ttc34, H2ap, Cacng8, Cckbr, Noc2l, Trpv1, Asph, Slc16a13, Cebpz, Kxd1, Tmem38b, Rpap1, Cwc27, Mad1l1,
Steap2
